# RELA (DataSet_01_80)

Organism: Homo sapiens
Source: KnockTF
Method: differential expression after knockdown or knockout of a transcription factor or cofactor; direction is not given

Most changed genes, in the source's order (500):
GDF15, INHBE, TAC1, UTS2, DDIT3, S100P, CNTN4, ASS1, AREG, ALDH1L2, TXNIP, NUPR1, CTH, TRIB3, TSLP, SLC22A15, PCK2, UPP1, EGR1, SGCG, SESN2, ECM2, CCNA1, JAG1, ATF3,
LIF, GEM, SLC3A2, TMEM45A, PSPH, PPP1R15A, NIBAN1, GBA3, TMEM154, CAMTA2, IL24, CHAC1, SYT1, CEBPG, PMAIP1, ARHGEF2, SLC7A5, TUBE1, MAP1B, MMP1, IL12A, VEGFA, CXCL3, SARS1, DNAJC17,
PCDH9, GFPT1, IFRD1, BEX2, PTPRZ1, LEMD1, PDGFA, NFIL3, RCAN1, OPHN1, MID1IP1, ARRDC4, AKNA, CDCP1, KRT81, DDIT4, TXK, BMP2, TMEM268, S100A1, FKBP10, XAB2, MRPL2, CBS, KLF4,
FAM13B, ANKRD36B, SLC31A1, MMP10, LOC400655, GABRG1, IL7, RELA, IL20RB, CEBPB, RBM47, TCN1, MIX23, CLDN1, SLC2A3, CCPG1, LCN2, GADD45A, RBCK1, ID2, CFAP263, TPK1, DKK1, PYCR1, ITGA3,
PRKAB2, IL7R, GRINA, AARS1, NPM3, AHNAK2, IGFBP4, PKN1, SPRR2B, EEF1A2, TFPI2, RBMXL1, PLAGL1, ABTB3, COL6A2, PTPRH, EPHX1, DUSP5, ODAD4, SAT1, RPL39L, JAKMIP2, PHLDA3, GRB10, CLIP4,
NR2F1, WARS1, KBTBD6, NFKBIZ, ZNF580, PCGF1, SLC26A10P, PLTP, SLC44A2, MIDN, FRMD4B, NUCB2, BHLHE40, LINC02915, MAZ, ROPN1, CPA4, ZNF565, E2F7, GPT2, LRRK2, ADAMTS1, U2AF1L4, PPDPF, CCNE2,
PHGDH, MMP8, PTOV1, MACROD1, LONRF2, SERPIND1, PNKP, RHBDD1, NRSN2, IER2, SYTL2, KCTD12, FUT1, SPTBN2, SLC1A5, ST8SIA4, SERPINE1, KCNJ2, COL12A1, NFKB2, MICAL2, JDP2, LRP5, SMOX, LOC730101,
NLGN1, UBE2QL1, LENG1, GASK1B, PTPDC1, LOC374443, ACOT7, ADM, GARS1, TSPAN12, SLC7A11, ZFP42, UBE2W, ANKFN1, YIF1B, MAP2K2, SCAMP4, INHBA, ABHD14B, TGIF1, GOLGA7B, E2F8, YARS1, H3-3A, GLT8D2,
PAM16, CCN2, KCNG1, TES, PDLIM7, PLCXD2, TMEM158, VGF, CD200, LAMP3, CDKN1C, HERPUD1, SFN, TGFB1, BNC2, SCD5, DOCK4, TP53, IRF9, RHOF, ZNF528, KIAA0040, ABCC5, HIBADH, KCNT2,
FOXD3, PPP1R1B, BST2, MCTP1, METTL27, CHTF18, IFIT3, CARD6, CD81, ROPN1B, H2AC6, EEF1AKMT2, SYT11, SLFN5, QSER1, PI15, RAD23A, DDR2, GALNT6, C19orf33, TNFRSF10B, ERN1, SNAI2, KIF5C, BLTP3A,
SYTL1, LHX8, QPRT, FOSL1, LARP6, IFIT1, ISL1, FMNL2, MEGF10, FBXO33, GOT1, FBXO17, MTA1, CAV1, HCFC1R1, MGP, ZNF850, VASP, ZNF350, JOSD2, SLC43A1, ZNF367, DNM1, ABAT, CARM1,
BIRC3, KRT15, TMEM47, NR4A1, IFT70B, HKDC1, YWHAE, SMARCB1, HMGA1, ARRDC3, LOC389765, AVPI1, IL11, HOXD8, PCDH7, CDK6, MS4A5, TOP6BL, CNIH3, TFRC, PLD3, DNAH14, NHS, NAA15, CRIM1,
TMSB4X, LY96, PTPRO, HSPB8, ARHGEF26, IL18, FBLL1, MIF4GD, CEP70, GHR, REEP4, H1-0, ICAM1, TLE4, STRN4, TENT5A, EIF4EBP1, MAP1S, RCN1, SACS, RXRG, TTLL6, PNPLA6, TMEM8B, KCNG2,
TPRA1, PDE4D, OR10H1, BET1, LNX1, NEFL, HSPA13, TMTC2, H1-10, TPM4, SRSF6, MTHFD2, PCYOX1, TMEM87B, VPS13B, SELENON, PPCDC, LOC646903, PGCKA1, ZC3HAV1, TIAM1, TRPV4, CSF2, TMEM181, CDK16,
ZNF124, TMOD2, SPP1, PROC, ENO2, PRSS23, RPS11, TAF1D, THOC6, TNRC6B, RBM34, F2RL2, PHLDA1, ZNF702P, REV3L, LRRC3, IFI35, DMKN, NFIX, CDC25B, SNHG32, CDKN3, CCNB1IP1, ALMS1, ZNF41,
HMCN1, MORN4, LONP1, CDC42EP5, ARG2, NKTR, AGRN, ZNF217, INTS1, FKBP8, RBM12, UQCRC1, COL6A3, F2RL1, SKA1, VCAN, FAM133A, ITPKC, GALK1, SCAF1, SAMHD1, CYP4A11, A2M, EPHB1, UTP3,
ID4, TM7SF2, SOX11, IFITM1, MXD1, TNFRSF1A, SLC67A1-AS, DRAM1, SPAG4, NIT1, ORC1, PART1, CDKAL1, TGFBR3, RPS6KA2, UTP23, ANKRD13B, TMEM42, LINGO2, CNOT12, PCLO, INAFM1, NMU, PDE2A, PPFIBP1,
ATG12, PIGW, RNF19B, ASB9, C3, OPN3, ELAVL2, TUBA1A, RDM1, PPP1R9B, TFE3, TMPRSS15, ZBTB7A, HIVEP3, SHMT2, EEIG2, RNF187, MKNK2, CLPB, IRS1, AP2A1, ARPP21, MID1, GRK6, VPS4A,
MC1R, KLF5, NCAM2, INMT, DNAH3, CNOT3, CCDC78, ITPRIP, EML1, ST3GAL4, ANKRD45, HMG20B, PXDN, ZC3HAV1L, PIGL, EPHA2, UBE2M, CCN3, ENC1, ARHGEF3, PTX3, CA9, GLDC, ATP6V0E1, EML2,
SLC6A9, LOC644656, RHOJ, REEP1, DNAJB8, LSG1, KIAA1586, DAPK1, LRFN5, GALNT12, KLHL15, PLXNB3, GIMAP2, JHY, C1QTNF2, PLEKHA5, WNT5A, TPTE, PSAT1, MNS1, CCNYL1, CLIP2, LYRM1, FLNA, NIPSNAP3B
